# GPR141 knockdown 96h HEPG2

Organism: Homo sapiens
Source: Enrichr library L1000 Kinase and GPCR Perturbations
Set type: genes differentially expressed after knockdown, knockout, mutation or overexpression of the named gene
Resource: https://clue.io/

Up-regulated or higher (300):
ABCC10, ACAD8, ACTL7B, ADAM22, AKAP3, ALB, ANGEL1, ANKRD26, AP5Z1, APBB3, APC2, ASCL3, ATF7IP2, ATG10, ATP10A, ATP1A2, B4GALT6, BAGE, BCAN, BCL2, BMP10, BRAP, BRINP1, BRINP2, C11orf71,
C13ORF41, C1orf35, C1RL, C6, CACNA1B, CACNG3, CACTIN, CADPS, CBFA2T2, CBX6, CBX8, CCDC28A, CCDC40, CCKAR, CCT6B, CD160, CD209, CDK5R2, CDK5RAP3, CEP131, CES3, CETN1, CHAT, CHRM3, CNR2,
COASY, COPS2, CPLANE2, CREBZF, CRTAC1, CRY2, CSNK1G1, CSTF2T, CUL9, CXXC4, DCAF16, DCAF17, DCHS2, DDN, DEFB126, DKFZP434C153, DNAAF1, DNAI2, DPH5, DUSP2, DYM, EIF3F, ELP6, EPB41L5, EPPIN,
ERH, ESRRG, ETV1, EVI5, EXTL2, FABP2, FAM131A, FBL, FBXO41, FBXO46, FCGR2A, FGF23, GADD45A, GCKR, GIMAP5, GPATCH4, GPR17, GPT, GTF3C1, GTF3C3, H2BC13, H3C3, HIF3A, HLA-DPB1, HOXB3,
HPS1, HSF2, HUWE1, ID2B, IFNA7, IFT38, IL22, INA, IQSEC3, IRS4, ITPK1, IZUMO4, KAT6B, KATNIP, KCNE2, KCNJ5, KCTD17, KIF25, KIF5A, KIFC1, KIT, KLHL12, KLHL28, KPLCE, L3MBTL1,
LARP4B, LENEP, LIMS2, LINC00574, LOC100134713, LOC729164, LRIG1, LRRC40, MAP2, MAP3K12, MAPK8, MDM2, MKRN3, MMACHC, MPST, MRPL4, MRPS12, MST1L, MTNR1A, MTNR1B, MTO1, MTRF1, MUC7, MX2, NDST2,
NDUFAF5, NFATC1, NFATC2IP, NFRKB, NMT2, NOC2L, NOP53, NOTCH2, NSUN5, NSUN5P2, NUP160, NUP188, NUP214, OCLM, OLIG2, OR12D3, OR5I1, OR6A2, OR7A5, OSGIN1, P4HB, PACC1, PCDHA3, PCDHB1, PCNX2,
PDPR, PER3, PEX16, PHAF1, PHLPP2, PIGB, PIK3R5, PISD, PKN2, PLCB1, PLCXD1, PMAIP1, PMVK, PPP2R2B, PPP4R3A, PRDM5, PRKCE, PRKX, PROC, PRPH2, PSMA6, PTBP1, PTGFR, QSER1, R3HDM1,
RAB26, RAB33B, RANBP17, RBM19, RDH8, REG3A, RELB, RGS20, RGS6, RLBP1, RPAIN, RPGR, RPL17, RPL18, RPL21, RPL39, RPS23, RPS3A, RPS8, RPUSD2, RSL24D1, RTCA, SCAND2P, SCN10A, SECISBP2L,
SETDB1, SH3BP4, SHC3, SHCBP1L, SIK2, SIX2, SLC12A6, SLC22A2, SLC38A3, SLCO1B1, SLIT3, SNHG32, SNN, SPIDR, SPTBN5, SREK1IP1, SRGAP3, SUGP1, SUZ12P1, SYN1, TASL, TBC1D19, TBXT, TCEAL1, TET3,
TEX30, TF, TFCP2, TMA16, TMEM212, TMSB4Y, TMT1A, TNFSF18, TOX, TOX4, TRAPPC6A, TRIM52, TRIM66, TRIM68, TRIM8, TRIT1, TRPM3, TSHZ2, TUBA8, TUBGCP2, TUSC2, TUT1, TYK2, UBA2, UFL1,
ULK4, URB1, VPS33A, WDR73, WDR91, WSCD2, XPNPEP3, YIF1B, ZBTB20, ZC3H14, ZCCHC14, ZFAND6, ZFPL1, ZKSCAN5, ZNF211, ZNF223, ZNF224, ZNF23, ZNF277, ZNF287, ZNF385D, ZNF460, ZNF507, ZNF701, ZNRF4

Down-regulated or lower (300):
ABCB6, ABCF3, ACD, ACOT9, ADAM10, ADAMTS8, AEBP1, AKT2, ALG12, ALOX12B, ALOXE3, ANK1, ANXA1, AP2A2, APOBEC1, ARHGAP1, ASIC2, ASMT, BBC3, BBLN, BCO1, BIN1, BIN2, BLVRA, BRCC3,
BTBD2, BUB1, C1orf159, C1QTNF1, C2CD5, C6orf62, CACNA1E, CAMTA1, CANT1, CAPN10, CBL, CCND3, CD3D, CDKN2A-AS1, CDKN2B, CDR2L, CEMIP2, CENPA, CHRD, CHRNG, CLTB, CLTC, CNGB1, CNTN6, COX8A,
CREB3, CTSD, CYP2A7P1, CYP7B1, DAO, DBH, DCTN5, DGKQ, DGKZ, DNM2, DOCK5, DOLPP1, DPP4, DSC2, DYNC1I2, DYSF, EDEM1, EDN1, EIF5, ELAVL3, ELP1, ENG, EPHA3, EPN1, FAAH,
FAM120A, FAM186A, FCAR, FEM1C, FGF3, FLOT1, FLT3, FOXD2, FUT3, GALNT7, GARS1, GATA1, GJA9, GJB3, GLP2R, GLRX, GNE, GP1BB, GPSM2, GRK5, GSDMD, GSN-AS1, GYS1, H1-1, HBQ1,
HGD, HGH1, HOXD13, HS3ST3B1, HSPG2, HTR5A, HTR6, HUNK, IGH, IGHG1, IGSF1, IL36R, INHBA, INPP1, INTS15, IQGAP1, IRX5, ITGB1BP1, ITGB4, JMJD6, KCNK7, KCTD9, KIF5B, KLC2, KRT23,
KRT3, KRT36, KRT37, KRT8, KRT84, KRT9, LDLR, LEPROT, LIN7B, LINC02249, LMBR1L, LOC100508797, LOC157562, LOC282997, LRP10, LRRC75B, LUZP1, LUZP2, LXN, LYST, MAFF, MAG, MAN1B1, MAP1LC3B, MAP2K3,
MAP2K4, MAP7, MAPKAPK5-AS1, MBD3, MBOAT2, MCCC1, MELTF, MEP1A, METTL9, MIER2, MMP7, MPL, MRC2, MUC16, MYH11, MYH14, NAALADL1, NDUFA9, NDUFB4, NECTIN1, NECTIN2, NEUROG3, NOS3, NOX1, NR0B1,
NTN3, NUDC, NUS1P3, NXF3, NYX, OR10C1, OSGIN2, OTOF, P4HA1, PDCL, PDIA6, PDLIM4, PDLIM5, PES1, PGBD5, PIMREG, PIN1P1, PKP3, PLA2G10, PLA2G7, PLD1, PLIN2, POLD1, POLR1E, POU3F4,
PPP2R5A, PRMT2, PRX, PSMD2, PSORS1C2, PTK7, PTPN1, PWP2, PXDN, QPCTL, RAB27A, RABEP2, RACGAP1, RACK1, RAPSN, RBMS2, RCAN3, REEP5, REX1BD, RGR, RHOBTB2, RNF128, RNF19B, RPS12, RPS29,
RRP9, S100A13, S100A4, SAMD4A, SAP30L, SCAF11, SCARB1, SCN1B, SEC14L5, SEC24A, SEPTIN4, SETMAR, SFI1, SH3BGRL3, SH3TC2, SHH, SI, SLC15A1, SLC16A4, SLC19A1, SLC22A1, SLC26A1, SLC5A2, SLC7A1, SLCO4A1,
SMAD5, SMG9, SNTA1, SNTB2, SPATA2, SPON2, SQSTM1, STAT5A, STK3, STK38, TCP10L3, TEAD4, TEX28, TM2D1, TMBIM1, TMC7, TMCC2, TMEM144, TMEM209, TMEM43, TOMM22, TPP1, TRAPPC9, TRBV10-2, TRIM21,
TRIM3, TSPAN32, TTC9, UBE2A, UBE3C, UBXN6, VASH2, VAT1, VPS13D, VPS8, VPS9D1, WDR55, WDR74, YARS2, ZDHHC24, ZDHHC6, ZFAND5, ZFYVE21, ZNF207, ZNF263, ZNF37BP, ZNF467, ZNF586, ZNF669, ZNF764
